# CRCGN017_MCF10A.WT.HP_24H:E18

Organism: Homo sapiens
Source: Harmonizome dataset Carcinogenome Chemical Perturbation Carcinogenicity Signatures
Set type: small molecule perturbation
Association: gene-small molecule perturbation associations by differential expression of gene following small molecule perturbation
Measurement: gene expression by L1000 assay

tetrakis(hydroxymethyl)phos-phonium chloride 11.27 um perturbation at 24 h in MCF10A.WT.HP (Carcinogenome)

Increased expression (18):
- HBA1 (hemoglobin subunit alpha 1)
- HBB (hemoglobin subunit beta)
- CCP110 (centriolar coiled-coil protein 110)
- CASP2 (caspase 2)
- PTGS2 (prostaglandin-endoperoxide synthase 2)
- NUCB2 (nucleobindin 2)
- VGLL4 (vestigial like family member 4)
- BAMBI (BMP and activin membrane bound inhibitor)
- RRS1 (regulator of ribosome synthesis 1)
- COQ8A (coenzyme Q8A)
- PXMP2 (peroxisomal membrane protein 2)
- MLLT11 (MLLT11 transcription factor 7 cofactor)
- SRP9 (signal recognition particle 9)
- ARPC4-TTLL3 (ARPC4-TTLL3 readthrough)
- GTF3A (general transcription factor IIIA)
- ERN2 (endoplasmic reticulum to nucleus signaling 2)
- MRFAP1L1 (Morf4 family associated protein 1 like 1)
- CSNK1A1 (casein kinase 1 alpha 1)

Decreased expression (26):
ACOT9, DNM1L, GDF15, UBE3C, KRT14, COG2, PSMB8, YARS2, ERC2, CAPRIN2, NANOS3, MT2A, MYO5A, CHORDC1, HS2ST1, ACAA1, SGK1, BNIP2, VPS33B, CACNA2D3, WASHC4, MYH3, SPRED2, BRINP3, KATNBL1,
MICAL2
